# BRD-K90872016

Organism: Homo sapiens
Source: Harmonizome dataset LINCS L1000 CMAP Chemical Perturbation Consensus Signatures
Set type: small molecule perturbation
Association: gene-small molecule associations by differential expression of gene following small molecule perturbation
Measurement: gene expression by L1000 assay

Increased expression (237):
PEPD, PPP4C, TIPRL, ANKRD2, PYCR3, TWF2, G0S2, SPTB, CCDC85B, UEVLD, TMEM106B, RAB31, CAMK1, RASGRP2, GRTP1, MTF2, SLC27A5, RMDN1, KLF5, SREK1IP1, OSGEPL1, ERH, PSMD13, NSL1, GTPBP8,
PDE9A, MOSPD3, SLC25A11, ZNF576, PSPN, PHKG1, KRT33A, OPRL1, HEMK1, SPIDR, EMC9, TFAM, POU3F2, TEAD1, MPG, TIMM17A, LYRM9, PSMA6, CYC1, ATXN7L1, CD300A, LSM7, KANK3, FBXL8, MXRA7,
GFER, CD79B, SDHAF1, NDUFB8, ELAC1, APOA4, LSM4, PAX3, LIN7B, GAMT, ZNF771, LST1, RFK, EPN2, KCNIP2, DGCR6L, MRPL20, POP4, B4GALT7, RAB40AL, SNN, EEF1AKMT2, DNAH17, SLC6A11, ELP5,
TRMU, H1-3, SCN2A, SPEG, WSB1, HNF4A, RNF141, GEMIN6, PCDHGA10, CENPX, NECAB3, ETV3, CD52, REM1, ADAM9, GOLGA7, S1PR4, RNF170, SNTG2, EIF4A1, MYBPC3, RFC2, PRKAG1, PPP1CB, ADRA2B,
IFT52, C1orf54, BCL7C, BCAP29, ADGRF1, FKBP14, UBE2N, METTL22, NUBP2, NDUFA9, ALPI, FSCN2, BTBD1, CEND1, KRR1, MRPL12, GPR135, B9D1, H2AC18, NIP7, CRYBB2, TSSC4, RWDD2B, TIMM10, UBA3,
RAMP1, NUBPL, MRTO4, BET1L, DEXI, PRMT7, GPR37L1, NABP2, SLC15A1, MRPS11, JMJD4, CUL5, DES, TRPM8, SSTR5, RBFOX1, GPD1, SASH3, MRAS, FNTA, RRP7A, ATP5MJ, HYAL2, PGM5, CMC2,
PAM16, KCNF1, RPL26L1, GUK1, ASNSD1, NDUFA7, CYP3A5, CIAO2B, RLIG1, TEX13B, SIVA1, ZNHIT1, NKX2-8, ASIP, TIMM8B, HUS1, CCNC, MAD2L1, ABO, DYRK1B, GATC, SLC12A4, PPP1R37, P2RX3, LSM12,
GET3, RWDD1, CR2, ARF5, DFFA, C12orf43, TAGLN, BMERB1, H1-1, METRN, ONECUT2, PAK1IP1, ATP5PO, CBY1, ACOT8, RAB40C, MRPS15, CDH22, VDAC3, PLEKHO1, NXT1, USP14, FAABTP, SLC50A1, CCNH,
IL3RA, LSM6, GCHFR, NOP14-AS1, DBH, CINP, PYROXD1, FGF6, TMEM106C, CSRNP3, NDUFAB1, LRRC40, MAP3K13, NR1D2, HS6ST1, RAD51D, BOLA1, ZNF696, ZNF768, PLCH2, ITGAE, KLK15, DNAJC15, ARHGAP4, GPR20,
TCAP, OXLD1, SF3B5, RPA3, PTRH2, NDUFB5, FNDC4, POLE3, MSRB1, ABHD10, MAP1LC3C, MYO15A

Decreased expression (274):
SF3A1 TRIP12 ARHGAP1 IQGAP1 HNRNPU UBA1 ZC3HAV1 ZBTB40 TPR SEC31A KAT7 UBR4 TAPBP HUWE1 TPP1 MBTPS1 WNK1 MDC1 EP400 AFF1 ELMO1 KDM6A PRRC2C PABPC1 PRPF8
SMC1A GLI3 SON PCBP1 AARS1 ABCF1 ADAR MED12 PABPC4 KLF8 ZNF638 HIVEP1 MAN2B2 YLPM1 EPRS1 RNF10 PKD1P1 AACS TSC1 RREB1 ZC3H11A UPF2 SYNE3 MED13L ECPAS
DNAJC13 FOCAD PITRM1 NPIPA1 ZFYVE26 LARP1 CCNI SETD1B SEC16A SRPRA ADD2 NOL9 CNOT1 FAM20B SSRP1 GIGYF2 TXLNA HERC1 PDHA1 TMEM109 MLEC GPATCH8 USP9X CREBBP XBP1
KLHL3 SRPK1 HSP90AB1 TMEM131 PLXNA1 CAMSAP1 LAMP1 PZP HSPA1L IGF2R TGOLN2 ESYT1 SMARCA2 VCP DDX17 ATF7IP GRB10 TADA2A FAM193A WASF2 AHNAK HCFC1 PHC1 EIF4B TAP1
ARHGEF2 RIPOR2 ARID5B CASC3 CDK2 YY1AP1 TNS3 RANBP2 RBM6 BAG6 DROSHA BPTF STARD5 MYOF GOLGA3 PHIP PROSER1 RBM5 MARS1 HECTD3 RPAP1 ANKRD55 R3HDM1 PDGFRB ZNF227
TRIM26 DDX5 RPL4 IARS1 NSD2 NCOA6 ATG13 GPR107 DYNC1H1 MGAM RSF1 GCN1 NUCLEOLIN DAZL RNF38 ZXDC GSPT1 FLOT1 NBR1 SPTAN1 PPFIA1 SLTM ZFAND5 ADNP TIMELESS
NCOR1 SLC7A1 XPO7 HNRNPUL1 KDM5C C2CD3 SEC14L1 PABPC3 FCHSD2 SNRNP200 KDM2A ARCN1 YTHDC1 MNT NCOR2 HLA-B WIZ ITSN2 SEC63 UBE2Q1 MCM3AP PI4KA PIEZO2 USP12P1 NXF1
SLAMF1 CKAP5 PARP1 COL14A1 GBP2 HK1 TTC3 MYO9A DNAJA1 CRTC3 POU2AF1 PLAG1 CYP26A1 GALNT10 PARP6 CTNNA1 RALBP1 VLDLR DHX16 PLAA ZBTB3 IGHMBP2 ZRSR2 TRIM24 MYO1D
YBX1 PIK3CD SRSF4 CTC1 POGK HNRNPM LRRC8B DENND4B QRICH1 HNRNPA2B1 ADD1 SQSTM1 HMBOX1 IL2RG IK BTAF1 AATF CLTC KIF13B ZNF318 NFKB1 PLAGL2 MTMR3 DENND4A KIFAP3
ARAF DDX3X KDM3B AQR SLC36A1 RAPGEF2 KCNJ2 SEL1L KCNV1 FLII MDN1 GNRH1 GLDC EXOC2 JAK1 ZNF574 RELA MS4A2 MBD1 CBX5 CPSF6 PRPF3 PASK CHD7 FNBP4
ARHGEF12 BHLHE40 SCAMP3 ZNF609 DPP3 RUNX1T1 DOCK10 HSP90B1 RERE NONO SPTBN5 FOXJ2 FBXO46 GNE APC GCC1 MARF1 MAML1 UNC13B DHX9 FRYL BAZ1B TRIB1 ZHX2
